Gene set: MRGPRX2 knockdown 96h HA1E
Species: Homo sapiens
Database: Enrichr library L1000 Kinase and GPCR Perturbations
Set type: genes differentially expressed after knockdown, knockout, mutation or overexpression of the named gene
Resource: https://clue.io/

Up-regulated or higher (300):
AAMP, ABHD11, ABHD18, ABI2, ACOT7, ACTR8, AGFG1, AGFG2, AHCYL2, AIMP2, ALCAM, ALDOC, AMPD2, ANKRD1, AOC4P, APOO, ATF2, ATP13A2, ATP2B3, AUH, B3GALT1, B4GALT2, B9D1, B9D2, BANP,
BBLN, BCAS1, BLTP3B, BTK, BTN2A2, BTRC, C11orf24, C2CD2, C3orf18, CCDC33, CCNA1, CCNG2, CDADC1, CDC20, CGREF1, CHRND, CIAPIN1, CKAP2, CKAP4, CLEC16A, CLEC4E, CLK4, CLTC, CNNM1, COASY,
COG5, COLQ, COX6A1, CREBZF, CRK, CSNK2A2, CST5, CTAGE1, CTAGE11P, CTLA4, DCLRE1A, DCPH1, DDT, DDX1, DHRS7, DNAH2, DNAI2, DND1, DOCK5, DPH5, DPYSL4, EBF2, EDRF1, EGOT, EIF3F,
EIF5A2, ELOVL6, ENDOG, ENY2, EXOG, FASTKD4, FBXL2, FCHSD2, FKRP, FLJ11710, FLJ20712, FNDC8, FOXD2, FOXL1, FRG1, FSTL3, FUT7, GABRG3, GAPDHS, GARNL3, GFPT1, GNAT1, GNRH1, GPATCH4, GPR135,
GPR32, GPR88, GREB1, GRM7, GTSE1, GUF1, H2AC4, H2BC10, H2BC11, H2BC6, H2BC7, HEXA-AS1, HEXB, HMGN5, HSPA9, ID2B, IDE, IFNA2, IFNA6, INTS3, KCNC2, KDSR, KEAP1, KIF5A, KISS1,
KLHL24, KRTAP1-1, LCOR, LIG3, LILRP2, LLPH, LMTK1, LOC100128640, LOC100129250, LPAR3, LPL, LRRC19, LRRC42, LTA4H, LY9, MAGOH2P, MAK, MAMLD1, MAP2K3, MAP3K20, MAST3, MBP, MC2R, MCAT, MCMBP,
MCPH1, MEAK7, MFHAS1, MID1IP1, MKRN3, MLLT3, MORC3, MORF4L1, MORF4L2, MRPL33, MRPS18C, MRS2, MSL3, MTHFR, MTMR6, MYBPC3, MYL12A, MYO1B, NCBP3, NCDN, NDUFB11, NDUFS8, NEUROD4, NFATC3, NFKB2,
NHP2, NOS1, NOX3, NPTN, NPY6RP, NR3C1, NSD3, NXT1, OBP2A, OPRM1, OR12D2, PABPC3, PAFAH1B2, PAK6, PCDHB11, PCSK7, PDCD11, PDPK1, PDS5B, PEX5L, PHLDB1, PIK3CG, PJA1, PMEPA1, POU5F1B,
PPAT, PPEF2, PPP2R5B, PPP3R1, PRDM10, PROS1, PRUNE1, PSMD14, PSMG2, PTPN22, PVT1, PYGO1, RAP1B, RASAL2, RBMS2, RCL1, RCOR1, REPS1, REV1, RNF8, RPL31, RPL41, RPL7, RPL7A, RPN1,
RPS10, RPS18, RPS6, RRP12, RRP7A, SCGB1D1, SCNN1G, SEC31A, SELPLG, SEZ6L, SFRP5, SIRT4, SIVA1, SLC17A4, SLC30A4, SLC36A1, SLC43A1, SLC45A2, SLC4A5, SLC5A4, SLC5A7, SLC6A2, SMAD9, SMR3A, SPCS3,
SPOP, SPX, ST3GAL4, ST8SIA3, STARD8, STS, TACC1, TAS2R7, TBC1D22B, TBCC, TBR1, TCF25, TEX41, TFAM, TGFA, TMEM11, TMEM209, TMEM238L, TMOD2, TOR4A, TPT1, TRIM48, TRIM8, TRPC3, TRPM8,
TSNAX, UBA3, UBE2D3, UBE2O, ULK2, USH2A, USP46, VAV3, VPS53, XKR8, XYLB, ZBED4, ZFP2, ZFP37, ZIC4, ZKSCAN3, ZMPSTE24, ZNF174, ZNF41, ZNF443, ZNF556, ZNF592, ZNF778, ZNF84, ZNHIT2

Down-regulated or lower (300):
GUCA2A, ST20, EN2, NF1, PILRB, SPAG7, NFASC, YIPF3, PKLR, ERG28, GRTP1, PTGS2, GALT, HCG9, TSSK1B, KCTD13, MIP, PIP5K1C, FGF5, ZNF185, ARHGAP28, DMRT1, BARX2, CHRNB4, SLCO2B1,
POLR1E, YIPF5, TBC1D10B, SLC18A2, SZT2, CHM, FLT4, SMARCC2, GYG1, HTR7, SVIL, PKD1L1-AS1, RABEP1, LOC282997, RADX, AARSD1, GCM1, PRDM2, AMH, KLF17P1, PLA2R1, SURF2, RPL39, TSPO2, PAGR1,
SYT1, RAPSN, ADGRL1, FAM131B, TBC1D8, CD44, ZSCAN32, GID4, CUL4A, AKT2, HLA-F, LOC220077, HS3ST2, TBXAS1, SCRT1, DUS4L, MFGE8, BABAM1, ZNF821, S1PR2, NTRK1, MYO7A, MBL1P, SLC1A6, ZNF688,
RBM34, P2RX3, RRAS, ENOX2, FEZ1, SLC35B1, FLT1, CASKIN2, ST18, IGFBP7, SBF1, HOXA6, FAM149B1, NPR1, RASSF8, EGLN2, GOSR2, CD207, TBCE, PCBP2, POGK, COIL, CTIF, ZER1, BMP7,
EPB41L3, UNC93A, ABCC1, EPB41L4A, QRICH1, ERG, INPP5J, PPP4R4, GPR37L1, MYH11, PPIEL, LOC100287590, DCAF8, FCN2, FBXO24, ALDH1A1, CEP164, DOCK9, ARHGAP1, CDH8, PKN1, TTI2, GNAT3, PKNOX1, HOXB8,
CZIB, GZMH, CCDC28B, ACVR2A, GRB7, PIM1, PCYT1A, ADAM22, HPGD, SLC52A1, ZHX3, MYL6, AKR1A1, SSH1, RAD23A, MLL4, TRIOBP, IGF2BP3, VPS28, SPATA31C2, RAP2B, IL5RA, SDC1, KDM1A, MPZL2,
CA5B, ZNF395, FGF9, SFT2D2, KCNJ6, SLAMF1, GRIP1, PSPN, ACADL, TRAF3IP2, COMMD9, SPARC, PAF1, MMRN2, SSTR5, CNTFR, ANK1, RIOK2, ACAP2, FUBP1, KIF25-AS1, IHH, ZNF814, MMRN1, CLEC4M,
CHRD, CRHR1, ZKSCAN4, DESI1, HELZ, AFDN, MFNG, TTC23, ST7L, ACTL6A, CCN1, MLC1, CDON, NKAIN1, SLC25A30, FHL1, NOX4, ACTG2, IFNA21, MAPK8IP1, TNFAIP1, FANCG, HDC, FETUB, GPR39,
MCTP2, CHRNA6, STMN2, IL17RC, AGGF1, COQ7, ZNF407, SLC20A2, HGSNAT, C1orf116, EPM2A, KDM5B, PCDHA2, KRT75, MCM3, FLAD1, WNT2B, COL2A1, MIR9-1HG, CYB5R3, ZNF549, IPO9, DNMT3A, PACRG, LGALS2,
PGAM2, DDAH1, DCAKD, KIAA0319L, CCRL2, PPAN, ABCC9, NVL, OCLM, FMO4, ZBTB44, DGKE, GIMAP5, DDX5, EDNRB, DNM1, AQP4, C1orf21, RBBP9, APEX2, PCNT, COL4A1, NECTIN2, ITPKB, EPB41L4A-DT,
DKK2, ABCA3, FTH1P5, DIAPH2-AS1, FARSA, ATP5PB, GINS1, KRT85, CIITA, LOC81691, SLC30A10, MRPS14, SOX2, IL16, MPL, DKFZP434C153, DNASE2, HS3ST3B1, PIGL, NEK3, LOC100287483, GFM1, GGT5, PPWD1, APOLD1,
GBX2, CHODL, KCNC1, WASHC3, CDH15, LBR, HCRTR1, CDH1, PATZ1, CGA, ELP4, CHRM4, NOVA2, HCG4B, STX2, GPR107, TAF6, LOC284244, DENND2A, BRIX1, TP53TG5, TES, NEUROG2, PER2, EPB41
